Organism: Rattus norvegicus
Source: Enrichr library TG GATES 2020
Set type: genes differentially expressed in rat or human cells and tissues after a compound
Resource: https://toxico.nibiohn.go.jp/english/

Genes (78):
Arhgef26, Arid1b, Arrdc3, Arsk, Aspn, Blzf1, Btg2, Ca3, Ccng1, Cmya5, Cyp1a1, Cyp1a2, Dipk2a, Dtwd2, Dusp6, Ephx2, Fndc4, Foxa3, Frem2, Fxr1, Fyn, Gca, Golt1a, Gsta3, Hace1,
Hycc2, Id2, Ifi27l2a, Ikzf5, Kansl1, Kcnj15, Klhl42, Krt10, Marcks, Mga, Mme, Mocos, Mterf2, Nampt, Narf, Nfatc2, Nfkbia, Nim1k, Nme4, Odf2l, Paip1, Papolg, Phf14, Plk2, Ppp1r12a,
Ralgapa1, Sall1, Serpina7, Sez6, Sgk1, Slc10a2, Slc17a3, Slc25a25, Snrnp48, Sult2b1, Syncrip, Tm4sf20, Tmx3, Tomt, Tp53inp1, Tpr, Tpst1, Trim36, Tusc3, Tut1, Ugt2b34l1, Uqcc6, Usp1, Vps26b, Wsb1,
Zbtb6, Zkscan1, Zmym4

Set: 24hr mexiletine
